# Infigratinib_NCI-H2347

Organism: Homo sapiens
Source: Harmonizome dataset Tahoe Therapeutics Tahoe 100M Perturbation Atlas
Set type: drug perturbation
Association: gene-drug perturbation associations by differential expression of gene following drug perturbation
Measurement: gene expression by RNA-seq

Infigratinib perturbation in NCI-H2347 cell line (Tahoe Therapeutics)

Increased expression (100):
- SAMD4A (sterile alpha motif domain containing 4A)
- EXT1 (exostosin glycosyltransferase 1)
- LIMCH1 (LIM and calponin homology domains 1)
- LPP (LIM domain containing preferred translocation partner in lipoma)
- EFNA5 (ephrin A5)
- IGFBP3 (insulin like growth factor binding protein 3)
- FBXO32 (F-box protein 32)
- ZSWIM6 (zinc finger SWIM-type containing 6)
- GRB10 (growth factor receptor bound protein 10)
- LMO7 (LIM domain 7)
- SOX4 (SRY-box transcription factor 4)
- RAI14 (retinoic acid induced 14)
- P4HA1 (prolyl 4-hydroxylase subunit alpha 1)
- RNF213 (ring finger protein 213)
- GOLGB1 (golgin B1)
- MYO1E (myosin IE)
- SMURF1 (SMAD specific E3 ubiquitin protein ligase 1)
- PDLIM5 (PDZ and LIM domain 5)
- F3 (coagulation factor III, tissue factor)
- MAP3K13 (mitogen-activated protein kinase kinase kinase 13)
- WSB1 (WD repeat and SOCS box containing 1)
- PGBD5 (piggyBac transposable element derived 5)
- ZBTB20 (zinc finger and BTB domain containing 20)
- MICAL3 (microtubule associated monooxygenase, calponin and LIM domain containing 3)
- SEC31A (SEC31 homolog A, COPII component)
- TANC2 (tetratricopeptide repeat, ankyrin repeat and coiled-coil containing 2)
- ETV6 (ETS variant transcription factor 6)
- ARHGEF3 (Rho guanine nucleotide exchange factor 3)
- PARP14 (poly(ADP-ribose) polymerase family member 14)
- MX2 (MX dynamin like GTPase 2)
- INPP4B (inositol polyphosphate-4-phosphatase type II B)
- MYO6 (myosin VI)
- IFI6 (interferon alpha inducible protein 6)
- DDX60 (DExD/H-box helicase 60)
- IFI16 (interferon gamma inducible protein 16)
- RAD51B (RAD51 paralog B)
- BZW1 (basic leucine zipper and W2 domains 1)
- ITCH (itchy E3 ubiquitin protein ligase)
- CEP350 (centrosomal protein 350)
- KMT2C (lysine methyltransferase 2C)
- ARIH1 (ariadne RBR E3 ubiquitin protein ligase 1)
- MACC1 (MET transcriptional regulator MACC1)
- CSTB (cystatin B)
- STAT1 (signal transducer and activator of transcription 1)
- VCL (vinculin)
- RIGI (RNA sensor RIG-I)
- FNIP1 (folliculin interacting protein 1)
- TTC3 (tetratricopeptide repeat domain 3)
- ERBIN (erbb2 interacting protein)
- FBXO34 (F-box protein 34)
- IFIT3 (interferon induced protein with tetratricopeptide repeats 3)
- HLA-B (major histocompatibility complex, class I, B)
- TMEM165 (transmembrane protein 165)
- RBM47 (RNA binding motif protein 47)
- MCU (mitochondrial calcium uniporter)
- RERE (arginine-glutamic acid dipeptide repeats)
- UBAP1 (ubiquitin associated protein 1)
- SCFD1 (sec1 family domain containing 1)
- RALGPS2 (Ral GEF with PH domain and SH3 binding motif 2)
- AP3B1 (adaptor related protein complex 3 subunit beta 1)
- KDM5B (lysine demethylase 5B)
- TEAD1 (TEA domain transcription factor 1)
- EIF2AK2 (eukaryotic translation initiation factor 2 alpha kinase 2)
- PLOD2 (procollagen-lysine,2-oxoglutarate 5-dioxygenase 2)
- IFIT2 (interferon induced protein with tetratricopeptide repeats 2)
- AGAP1 (ArfGAP with GTPase domain, ankyrin repeat and PH domain 1)
- RCOR1 (REST corepressor 1)
- ARHGAP20 (Rho GTPase activating protein 20)
- KDM2A (lysine demethylase 2A)
- FBXL20 (F-box and leucine rich repeat protein 20)
- ABCA1 (ATP binding cassette subfamily A member 1)
- MAML2 (mastermind like transcriptional coactivator 2)
- PLSCR1 (phospholipid scramblase 1)
- TBC1D22A (TBC1 domain family member 22A)
- NCOA2 (nuclear receptor coactivator 2)
- FRMD5 (FERM domain containing 5)
- CUX1 (cut like homeobox 1)
- SIPA1L1 (signal induced proliferation associated 1 like 1)
- DDX60L (DExD/H-box 60 like)
- JUP (junction plakoglobin)
- SNX6 (sorting nexin 6)
- AOPEP (aminopeptidase O (putative))
- AHNAK2 (AHNAK nucleoprotein 2)
- MACF1 (microtubule actin crosslinking factor 1)
- DTNA (dystrobrevin alpha)
- WARS1 (tryptophanyl-tRNA synthetase 1)
- ZHX2 (zinc fingers and homeoboxes 2)
- COPB1 (coat protein complex I subunit beta 1)
- RSF1 (remodeling and spacing factor 1)
- ATOSA (atos homolog A)
- VEGFA (vascular endothelial growth factor A)
- SEMA4B (semaphorin 4B)
- DSPP (dentin sialophosphoprotein)
- MX1 (MX dynamin like GTPase 1)
- SRP54 (signal recognition particle 54)
- ZC3HAV1 (zinc finger CCCH-type containing, antiviral 1)
- TMF1 (TATA element modulatory factor 1)
- TIMP2 (TIMP metallopeptidase inhibitor 2)
- SAMD12 (sterile alpha motif domain containing 12)
- SPSB1 (splA/ryanodine receptor domain and SOCS box containing 1)

Decreased expression (100):
HSPA5 UBC HSP90AA1 GAPDH FN1 HSP90AB1 HSP90B1 ASPH NDRG1 TMSB10 FTL NAMPT RPS27A S100A6 PTMA NPM1 RPL23 EEF2 ENO1 RPS3 HMGA1 TOP2A TXNRD1 SLC38A1 DCBLD2
PCBP2 HSPA8 BHLHE40 RPL8 CTNNB1 RACK1 HMGB2 MAL2 CALR HNRNPA2B1 HSPA1A NUCKS1 ELF3 APLP2 PDIA4 RPS8 PABPC1 TFG G0S2 ATP1B1 NAP1L1 HIF1A POTEF TPT1 CALM2
FXR1 CTNNA1 UPP1 RPS23 ELL2 MT2A MARCHF6 RAD21 ITGB1 TM4SF1 KRT7 AHNAK LAMC2 LAMB3 RPLP2 GARS1 TBL1XR1 RHOA CCNI PTP4A2 HSPA9 S100A10 ADAM9 ZFP36L1 HSPD1
RHEB NFKBIA RTN4 MAP4K5 EPCAM MSMO1 RPS19 HNRNPA1 RPL5 HNRNPDL RPL19 SDC4 RPL9 RPL32 RYBP PAPOLA MATR3 RNF145 AREG SMG7 ZNF292 EIF4A1 RPS5 RPL37A CCNL1
